Gene list: LJP006 SKBR3 24H-THZ-2-98-01-3.33
Species: Homo sapiens
Database: Enrichr library LINCS L1000 Chem Pert
Set type: genes differentially expressed after treatment with a drug or compound
Resource: https://clue.io/

Up-regulated or higher (36):
LST1 LAMA3 OLFM1 LTB SQSTM1 NEFL STC1 PGD CXCL8 SLC7A11 GCLC RPS4Y1 CES1 OLFM4 ALCAM EPCAM TIPARP SNAP25 VSNL1 WFDC2 BASP1 SAT1 RUBCNL SFN HMOX1
G6PD PSD3 NAMPT DDIT4 CBR3 C1QA AKR1C1 GRIA2 RAD51C SRGN CCL20

Down-regulated or lower (45):
ACTG2, APOA1, ARHGAP29, C6orf62, CA2, CALD1, CD36, CITED2, CLIC3, DDA1, DEGS1, DPP4, DPT, DSC2, FABP4, FABP5, FOS, GAS1, GATA2, GNAI1, GRB7, GSTA1, H4C3, HSD17B2, INHBB,
MYLK, NR2F6, OCEL1, PEG10, PLN, PROM1, S100A10, SCGB2A2, SGCE, SLC6A8, SMPDL3A, SORT1, SYNM, TAGLN, TPM1, TPM2, TRIM2, USE1, VNN1, XIST
